Organism: Homo sapiens
Source: Harmonizome dataset CM4AI KOLF21J CRISPRi Gene Perturbation Atlas
Set type: gene perturbation
Association: gene-gene perturbation associations by differential expression of gene A following perturbation of gene B
Measurement: gene expression by RNA-seq

Increased expression (261):
OPRL1 KCND3 STOML3 SLC35D3 WDR93 CASR VCX3A CELA1 RNF20 GZMM ADH6 ZNF366 TMEM71 CYP3A7 TMEM233 CATSPERD PAPOLB BTNL9 TAF9B SPAG6 CDC20B PLA2G2C MAB21L2 DENND6B AOC1
PCDHGB1 RIBC1 TMEM151A DDN NXPH4 HSD3B2 SIGLEC9 RIMBP2 ADRB2 SLC22A13 TSGA13 DCAF4L1 HES3 CDKN2B CCL5 TM4SF20 GJB3 WNK2 KCNE1 S100A1 IL2RA FOXG1 PRDM13 SPX LDHC
GSTT2 ZNF804B RTEL1 C9orf72 ADAT3 TACC1 TDRD9 C9orf152 GALR2 KCNE2 CPB1 DLX4 LGI1 CENPI CYP2E1 H3C3 FOXN4 MIOX SYT15 MROH5 OR10AG1 MS4A13 CLDN24 PIWIL1 RASAL3
BHLHA9 FMOD AKNA CLEC20A MAJIN GARIN1A PYDC5 ALPG UNC93A VN1R1 VN1R2 DNAAF1 SPRR2F DMBX1 SIM2 TMPRSS11F CD274 PDE6A SPOCK2 PARP3 FAM180A COLEC10 MS4A4E LRRTM4 IGFL2
NTRK2 GPR6 UROC1 CBLN3 MEOX1 SCN10A FAM43A ITK FIGN KLHL30 RAB41 ZNF99 CELF6 LEP ANKRD63 ACOX2 GAL3ST2 ENDOU AGXT2 VWA3B PRF1 ALAS2 IL19 CYBB MAGEB17
PCDHA11 ZMYND10 AGR2 KLK4 PTGDR PHF2 ZNF132 CH25H EMX2 RIMS4 AQP6 KCNS1 OTC UBQLNL LETM2 AMIGO1 MKRN3 SERINC4 AKNAD1 NPHS2 CEP192 RPS26 MR1 PDZRN4 HK3
CARD6 GLB1L ICAM5 ZC3H11B ADGRD1 IBSP CD226 NXF2B ISLR2 RDH16 OTP DSPP LAMB3 OPALIN FKBP1C MZB1 LCN2 VAV1 TMEM88 ZC3H11D UTS2R PTPN22 RHAG VSTM1 CEL
PTPN7 PRSS21 GCSAML VWF TPPP2 ANKRD53 BPIFC NCKAP5 COL27A1 NSF HIRA SEMA3C TBC1D5 EMC1 SLC7A14 SACK1A DDX1 TUT7 PPP2R1B DAB1 TMEM108 ISM1 CISH MARCHF4 ROBO2
TSKS DCLRE1C C5 DZIP1 AGMAT PLEKHG2 KIF7 ZNF625 PSMD14 MRPL28 ZNF714 HNMT ACYP2 METTL1 H2BC8 RPH3AL SLAIN2 STT3B GNL1 NLN INSIG1 RBMX2 DNAJB1 MRPL1 HECTD4
XXYLT1 ABLIM1 RNF149 PLXNA1 FHIP1B GPANK1 MANBA GSAP ITCH SETMAR TPH2 INSC FAM86B1 LRP5 POLR2E RASSF8 DOCK1 KIAA0825 JPH1 STK35 BPNT2 RALGPS1 CCDC9 EPRS1 SPRED1
PNPLA6 FAM8A1 EPAS1 ABCB9 FMO5 TCP11L2 ZDHHC14 OTX2 NIN OTULINL FH

Decreased expression (142):
- LIN37 (lin-37 DREAM MuvB core complex component)
- MOGAT1 (monoacylglycerol O-acyltransferase 1)
- FAAP24 (FA core complex associated protein 24)
- RRN3 (RNA polymerase I transcription factor RRN3)
- PZP (PZP alpha-2-macroglobulin like)
- OR6A2 (olfactory receptor family 6 subfamily A member 2)
- CRIP2 (cysteine rich protein 2)
- CFAP96 (cilia and flagella associated protein 96)
- MAP4K1 (mitogen-activated protein kinase kinase kinase kinase 1)
- C17orf78 (chromosome 17 open reading frame 78)
- EGLN3 (egl-9 family hypoxia inducible factor 3)
- CGN (cingulin)
- MINAR1 (membrane integral NOTCH2 associated receptor 1)
- SGPP2 (sphingosine-1-phosphate phosphatase 2)
- FDX1 (ferredoxin 1)
- KPNB1 (karyopherin subunit beta 1)
- CDH6 (cadherin 6)
- PSMA6 (proteasome 20S subunit alpha 6)
- PPP1R42 (protein phosphatase 1 regulatory subunit 42)
- HNRNPDL (heterogeneous nuclear ribonucleoprotein D like)
- MRPS16 (mitochondrial ribosomal protein S16)
- SORCS2 (sortilin related VPS10 domain containing receptor 2)
- NLRC3 (NLR family CARD domain containing 3)
- CTSZ (cathepsin Z)
- FANK1 (fibronectin type III and ankyrin repeat domains 1)
- PLCD3 (phospholipase C delta 3)
- CPT1C (carnitine palmitoyltransferase 1C)
- ZBTB48 (zinc finger and BTB domain containing 48)
- ZNHIT3 (zinc finger HIT-type containing 3)
- SH3RF2 (SH3 domain containing ring finger 2)
- PDE7B (phosphodiesterase 7B)
- IFI27 (interferon alpha inducible protein 27)
- SLC25A34 (solute carrier family 25 member 34)
- ITGA10 (integrin subunit alpha 10)
- ANPEP (alanyl aminopeptidase, membrane)
- POMC (proopiomelanocortin)
- KCNJ11 (potassium inwardly rectifying channel subfamily J member 11)
- ORM2 (orosomucoid 2)
- BTC (betacellulin)
- PCDHB4 (protocadherin beta 4)
- RGPD1 (RANBP2 like and GRIP domain containing 1)
- KCNIP3 (potassium voltage-gated channel interacting protein 3)
- BTBD19 (BTB domain containing 19)
- PLCL1 (phospholipase C like 1 (inactive))
- KYNU (kynureninase)
- SPEF1 (sperm flagellar and cilia associated 1)
- KISS1R (KISS1 receptor)
- PEAR1 (platelet endothelial aggregation receptor 1)
- IFI35 (interferon induced protein 35)
- SCIN (scinderin)
- ADAP2 (ArfGAP with dual PH domains 2)
- BBS5 (Bardet-Biedl syndrome 5)
- ADAM21 (ADAM metallopeptidase domain 21)
- CFD (complement factor D)
- BHLHA15 (basic helix-loop-helix family member a15)
- LYG1 (lysozyme g1)
- RSPH10B2 (radial spoke head 10 homolog B2)
- TSLP (thymic stromal lymphopoietin)
- PHB1 (prohibitin 1)
- F11 (coagulation factor XI)
- VEGFD (vascular endothelial growth factor D)
- DNAAF8 (dynein axonemal assembly factor 8)
- NPIPA6 (nuclear pore complex interacting protein family, member A6)
- GPR22 (G protein-coupled receptor 22)
- P2RY11 (purinergic receptor P2Y11)
- PLB1 (phospholipase B1)
- SCART1 (scavenger receptor family member expressed on T cells 1)
- NHLRC1 (NHL repeat containing E3 ubiquitin protein ligase 1)
- ACSM1 (acyl-CoA synthetase medium chain family member 1)
- TAS1R1 (taste 1 receptor member 1)
- SHC4 (SHC adaptor protein 4)
- PNPLA1 (patatin like domain 1, omega-hydroxyceramide transacylase)
- SPTBN4 (spectrin beta, non-erythrocytic 4)
- LRRC4B (leucine rich repeat containing 4B)
- SLC9C1 (solute carrier family 9 member C1)
- ZNF517 (zinc finger protein 517)
- HPS3 (HPS3 biogenesis of lysosomal organelles complex 2 subunit 1)
- PRR5L (proline rich 5 like)
- PICALM (phosphatidylinositol binding clathrin assembly protein)
- FUNDC2 (FUN14 domain containing 2)
- LIPG (lipase G, endothelial type)
- UBE2G2 (ubiquitin conjugating enzyme E2 G2)
- IGFBP2 (insulin like growth factor binding protein 2)
- ATP6V1E1 (ATPase H+ transporting V1 subunit E1)
- REV3L (REV3 like, DNA directed polymerase zeta catalytic subunit)
- CYB5B (cytochrome b5 type B)
- RPS6 (ribosomal protein S6)
- TLCD3B (TLC domain containing 3B)
- DBNDD1 (dysbindin domain containing 1)
- KIF22 (kinesin family member 22)
- SAAL1 (serum amyloid A like 1)
- NRG4 (neuregulin 4)
- RIBC2 (RIB43A domain with coiled-coils 2)
- C2 (complement C2)
- RIPK4 (receptor interacting serine/threonine kinase 4)
- TEX15 (testis expressed 15, meiosis and synapsis associated)
- TRA2B (transformer 2 beta homolog)
- F3 (coagulation factor III, tissue factor)
- RASGEF1C (RasGEF domain family member 1C)
- HSPA14 (heat shock protein family A (Hsp70) member 14)
- USP48 (ubiquitin specific peptidase 48)
- CTDNEP1 (CTD nuclear envelope phosphatase 1)
- HSD17B12 (hydroxysteroid 17-beta dehydrogenase 12)
- LSM14B (LSM family member 14B)
- NUDC (nuclear distribution C, dynein complex regulator)
- DENR (density regulated re-initiation and release factor)
- ZNF778 (zinc finger protein 778)
- AGMO (alkylglycerol monooxygenase)
- PRPF18 (pre-mRNA processing factor 18)
- MVB12A (multivesicular body subunit 12A)
- RHEB (Ras homolog, mTORC1 binding)
- MMD (monocyte to macrophage differentiation associated)
- ADK (adenosine kinase)
- RRP9 (ribosomal RNA processing 9, U3 small nucleolar RNA binding protein)
- RPS20 (ribosomal protein S20)
- RPL8 (ribosomal protein L8)
- CCDC14 (coiled-coil domain containing 14)
- CPNE5 (copine 5)
- SAPCD1 (suppressor APC domain containing 1)
- ZNF576 (zinc finger protein 576)
- FABP6 (fatty acid binding protein 6)
- CCDC110 (coiled-coil domain containing 110)
- DCTPP1 (dCTP pyrophosphatase 1)
- MANEA (mannosidase endo-alpha)
- SYPL1 (synaptophysin like 1)
- DNAJC2 (DnaJ heat shock protein family (Hsp40) member C2)
- LRRFIP2 (LRR binding FLII interacting protein 2)
- RNF220 (ring finger protein 220)
- TASP1 (taspase 1)
- IRF2BP2 (interferon regulatory factor 2 binding protein 2)
- OSBPL7 (oxysterol binding protein like 7)
- IDNK (IDNK gluconokinase)
- TSPYL5 (TSPY like 5)
- GUCY1B1 (guanylate cyclase 1 soluble subunit beta 1)
- PNPLA4 (patatin like domain 4, phospholipase and triacylglycerol lipase)
- IGFLR1 (IGF like family receptor 1)
- NEDD8 (NEDD8 ubiquitin like modifier)
- NUP107 (nucleoporin 107)
- PSMD3 (proteasome 26S subunit, non-ATPase 3)
- CBFB (core-binding factor subunit beta)
- KHDC4 (KH domain containing 4, pre-mRNA splicing factor)
- TRABD (TraB domain containing)

Set: RET
ret proto-oncogene. This gene, a member of the cadherin superfamily, encodes one of the receptor tyrosine kinases, which are cell-surface molecules that transduce signals for cell growth and differentiation. This gene plays a crucial role in neural crest development, and it can undergo oncogenic activation in vivo and in vitro by cytogenetic rearrangement. Mutations in this gene are associated with the disorders multiple endocrine neoplasia, type IIA, multiple endocrine neoplasia, type IIB, Hirschsprung disease, and medullary thyroid carcinoma. Two transcript variants encoding different isoforms have been found for this gene. Additional transcript variants have been described but their biological validity has not been confirmed. [provided by RefSeq, Jul 2008] (NCBI Entrez Gene Database, 5979)
